Organism: Homo sapiens
Source: Harmonizome dataset Tahoe Therapeutics Tahoe 100M Perturbation Atlas
Set type: drug perturbation
Association: gene-drug perturbation associations by differential expression of gene following drug perturbation
Measurement: gene expression by RNA-seq

Increased expression (100):
- GAPDH (glyceraldehyde-3-phosphate dehydrogenase)
- RPS6 (ribosomal protein S6)
- MT2A (metallothionein 2A)
- SERPINE1 (serpin family E member 1)
- HSPA8 (heat shock protein family A (Hsp70) member 8)
- CENPF (centromere protein F)
- RAD51B (RAD51 paralog B)
- PTMA (prothymosin alpha)
- IMMP2L (inner mitochondrial membrane peptidase subunit 2)
- TPI1 (triosephosphate isomerase 1)
- EGR1 (early growth response 1)
- PRRC2C (proline rich coiled-coil 2C)
- KMT2E (lysine methyltransferase 2E (inactive))
- TOP2A (DNA topoisomerase II alpha)
- RPS12 (ribosomal protein S12)
- SRSF11 (serine and arginine rich splicing factor 11)
- RPS8 (ribosomal protein S8)
- MKI67 (marker of proliferation Ki-67)
- ENO2 (enolase 2)
- RPS2 (ribosomal protein S2)
- FTL (ferritin light chain)
- FTH1 (ferritin heavy chain 1)
- WNK1 (WNK lysine deficient protein kinase 1)
- RPS19 (ribosomal protein S19)
- RPS23 (ribosomal protein S23)
- PLK2 (polo like kinase 2)
- BRD4 (bromodomain containing 4)
- SEMA3C (semaphorin 3C)
- OSBPL8 (oxysterol binding protein like 8)
- HLA-A (major histocompatibility complex, class I, A)
- RPS3 (ribosomal protein S3)
- RPL18 (ribosomal protein L18)
- RPL36 (ribosomal protein L36)
- RPS17 (ribosomal protein S17)
- SRPK2 (SRSF protein kinase 2)
- ZC3HAV1 (zinc finger CCCH-type containing, antiviral 1)
- RCOR1 (REST corepressor 1)
- HSP90AA1 (heat shock protein 90 alpha family class A member 1)
- SRRM2 (serine/arginine repetitive matrix 2)
- UBE2C (ubiquitin conjugating enzyme E2 C)
- SPIDR (scaffold protein involved in DNA repair)
- RACK1 (receptor for activated C kinase 1)
- PGAM4 (phosphoglycerate mutase family member 4)
- EEF1G (eukaryotic translation elongation factor 1 gamma)
- NUCKS1 (nuclear casein kinase and cyclin dependent kinase substrate 1)
- EIF4G1 (eukaryotic translation initiation factor 4 gamma 1)
- PABPC1 (poly(A) binding protein cytoplasmic 1)
- TTC3 (tetratricopeptide repeat domain 3)
- DHX40 (DEAH-box helicase 40)
- ZFP36L1 (ZFP36 like 1 zinc finger CCCH-type)
- HDGF (heparin binding growth factor)
- RPL7A (ribosomal protein L7a)
- NHSL1 (NHS like 1)
- EEF2 (eukaryotic translation elongation factor 2)
- CCNL1 (cyclin L1)
- RNF213 (ring finger protein 213)
- TMF1 (TATA element modulatory factor 1)
- IFI6 (interferon alpha inducible protein 6)
- PRRC2B (proline rich coiled-coil 2B)
- DIAPH3 (diaphanous related formin 3)
- UPP1 (uridine phosphorylase 1)
- EIF1 (eukaryotic translation initiation factor 1)
- RPLP2 (ribosomal protein lateral stalk subunit P2)
- RPS29 (ribosomal protein S29)
- TNIP1 (TNFAIP3 interacting protein 1)
- HSP90AB1 (heat shock protein 90 alpha family class B member 1)
- RPL27 (ribosomal protein L27)
- PFN1 (profilin 1)
- ZCCHC7 (zinc finger CCHC-type containing 7)
- WDR27 (WD repeat domain 27)
- ZFAND3 (zinc finger AN1-type containing 3)
- POLA1 (DNA polymerase alpha 1, catalytic subunit)
- CCDC88A (coiled-coil and HOOK domain protein 88A)
- EEF1A1 (eukaryotic translation elongation factor 1 alpha 1)
- TMCC1 (transmembrane and coiled-coil domain family 1)
- BAZ2A (bromodomain adjacent to zinc finger domain 2A)
- SIPA1L3 (signal induced proliferation associated 1 like 3)
- RPL8 (ribosomal protein L8)
- SRSF4 (serine and arginine rich splicing factor 4)
- RPL21 (ribosomal protein L21)
- CRIM1 (cysteine rich transmembrane BMP regulator 1)
- STRBP (spermatid perinuclear RNA binding protein)
- BRCA1 (BRCA1 DNA repair associated)
- B2M (beta-2-microglobulin)
- RPS27 (ribosomal protein S27)
- DENND2B (DENN domain containing 2B)
- SSH2 (slingshot protein phosphatase 2)
- SYNE2 (spectrin repeat containing nuclear envelope protein 2)
- NXN (nucleoredoxin)
- EXOC4 (exocyst complex component 4)
- ATXN2 (ataxin 2)
- BHLHE40 (basic helix-loop-helix family member e40)
- SRRM1 (serine and arginine repetitive matrix 1)
- CENPP (centromere protein P)
- EPB41L2 (erythrocyte membrane protein band 4.1 like 2)
- RPL10A (ribosomal protein L10a)
- ARID4B (AT-rich interaction domain 4B)
- PNN (pinin, desmosome associated protein)
- PACS1 (phosphofurin acidic cluster sorting protein 1)
- RPS14 (ribosomal protein S14)

Decreased expression (100):
- PSD3 (pleckstrin and Sec7 domain containing 3)
- HSPA5 (heat shock protein family A (Hsp70) member 5)
- VIM (vimentin)
- TMSB4X (thymosin beta 4 X-linked)
- DST (dystonin)
- CD44 (CD44 molecule (IN blood group))
- ARHGAP5 (Rho GTPase activating protein 5)
- ITGB1 (integrin subunit beta 1)
- ERO1A (endoplasmic reticulum oxidoreductase 1 alpha)
- RASSF8 (Ras association domain family member 8)
- HSP90B1 (heat shock protein 90 beta family member 1)
- WARS1 (tryptophanyl-tRNA synthetase 1)
- AHNAK (AHNAK nucleoprotein)
- SEMA3A (semaphorin 3A)
- SCD (stearoyl-CoA desaturase)
- GCNT2 (glucosaminyl (N-acetyl) transferase 2 (I blood group))
- TP63 (tumor protein p63)
- HNRNPA2B1 (heterogeneous nuclear ribonucleoprotein A2/B1)
- TM4SF1 (transmembrane 4 L six family member 1)
- SLC4A7 (solute carrier family 4 member 7)
- SPAG9 (sperm associated antigen 9)
- NPAS2 (neuronal PAS domain protein 2)
- ERRFI1 (ERBB receptor feedback inhibitor 1)
- GPRC5A (G protein-coupled receptor class C group 5 member A)
- EMP1 (epithelial membrane protein 1)
- TBL1XR1 (TBL1X/Y related 1)
- APP (amyloid beta precursor protein)
- BIRC3 (baculoviral IAP repeat containing 3)
- EZR (ezrin)
- HIVEP3 (HIVEP zinc finger 3)
- YWHAZ (tyrosine 3-monooxygenase/tryptophan 5-monooxygenase activation protein zeta)
- HSPD1 (heat shock protein family D (Hsp60) member 1)
- ANXA1 (annexin A1)
- LOC112694756 (uncharaterized LOC112694756)
- TSC22D1 (TSC22 domain family member 1)
- GSK3B (glycogen synthase kinase 3 beta)
- PYGB (glycogen phosphorylase B)
- PGK1 (phosphoglycerate kinase 1)
- RAB27B (RAB27B, member RAS oncogene family)
- CANX (calnexin)
- KLF6 (KLF transcription factor 6)
- ANXA2 (annexin A2)
- IGF2BP3 (insulin like growth factor 2 mRNA binding protein 3)
- TXNRD1 (thioredoxin reductase 1)
- TPT1 (tumor protein, translationally-controlled 1)
- GPAT3 (glycerol-3-phosphate acyltransferase 3)
- RTN4 (reticulon 4)
- ADAM10 (ADAM metallopeptidase domain 10)
- NIBAN2 (niban apoptosis regulator 2)
- POTEF (POTE ankyrin domain family member F)
- CAPRIN2 (caprin family member 2)
- LDHA (lactate dehydrogenase A)
- RPL35A (ribosomal protein L35a)
- EREG (epiregulin)
- NT5E (5'-nucleotidase ecto)
- GCLM (glutamate-cysteine ligase modifier subunit)
- RPS24 (ribosomal protein S24)
- HOOK2 (hook microtubule tethering protein 2)
- UBE2E3 (ubiquitin conjugating enzyme E2 E3)
- USP34 (ubiquitin specific peptidase 34)
- PTP4A2 (protein tyrosine phosphatase 4A2)
- NFAT5 (nuclear factor of activated T cells 5)
- OGA (O-GlcNAcase)
- KDM3A (lysine demethylase 3A)
- PHLDB2 (pleckstrin homology like domain family B member 2)
- TNFRSF10D (TNF receptor superfamily member 10d)
- ZMYND8 (zinc finger MYND-type containing 8)
- DLG1 (discs large MAGUK scaffold protein 1)
- ACTG1 (actin gamma 1)
- SYNCRIP (synaptotagmin binding cytoplasmic RNA interacting protein)
- RUNX1 (RUNX family transcription factor 1)
- GNB1 (G protein subunit beta 1)
- MATR3 (matrin 3)
- AHNAK2 (AHNAK nucleoprotein 2)
- LMAN1 (lectin, mannose binding 1)
- RAB1A (RAB1A, member RAS oncogene family)
- RB1CC1 (RB1 inducible coiled-coil 1)
- ESYT2 (extended synaptotagmin 2)
- SBF2 (SET binding factor 2)
- RGS4 (regulator of G protein signaling 4)
- MYOF (myoferlin)
- EHBP1 (EH domain binding protein 1)
- TRIP12 (thyroid hormone receptor interactor 12)
- TNPO1 (transportin 1)
- IARS1 (isoleucyl-tRNA synthetase 1)
- PYGL (glycogen phosphorylase L)
- DOCK11 (dedicator of cytokinesis 11)
- MINDY2 (MINDY lysine 48 deubiquitinase 2)
- ADAM17 (ADAM metallopeptidase domain 17)
- AGTPBP1 (ATP/GTP binding carboxypeptidase 1)
- JMJD1C (jumonji domain containing 1C)
- TPM4 (tropomyosin 4)
- BCAR3 (BCAR3 adaptor protein, NSP family member)
- USP9X (ubiquitin specific peptidase 9 X-linked)
- SMURF1 (SMAD specific E3 ubiquitin protein ligase 1)
- PTPN12 (protein tyrosine phosphatase non-receptor type 12)
- TOP1 (DNA topoisomerase I)
- ATP2B4 (ATPase plasma membrane Ca2+ transporting 4)
- ETNK1 (ethanolamine kinase 1)
- HNRNPU (heterogeneous nuclear ribonucleoprotein U)

Gene set: Epirubicin (hydrochloride)_MIA PaCa-2
Epirubicin (hydrochloride) perturbation in MIA PaCa-2 cell line (Tahoe Therapeutics)
